Organism: Homo sapiens
Source: Enrichr library L1000 Kinase and GPCR Perturbations
Set type: genes differentially expressed after knockdown, knockout, mutation or overexpression of the named gene
Resource: https://clue.io/

Up-regulated or higher (300):
A4GNT, AAMP, AANAT, ACKR4, ADGRV1, AFF2, AHSA1, APOL5, ARHGEF12, ARL14, ASCL3, ATP2C1, ATXN3, ATXN3L, AVL9, AVPR1A, B4GALT6, BCAN, BLTP1, BMERB1, BTBD8, C11orf58, C14orf93, C2CD2, CAMK2A,
CAPN10, CASZ1, CBLC, CCHCR1, CCT8, CD180, CD40LG, CD93, CEP135, CFAP68, CHD2, CHD4, CIAO3, CILK1, CLEC4A, COBL, COL14A1, COPG2IT1, CPM, CRYBA1, CSDE1, CSH2, CTNNAL1, CTNS, CYP11A1,
CYP11B1, CYSLTR1, DACT1, DAGLA, DAPK3, DCTN1, DELEC1, DFFA, DIAPH2-AS1, DKFZP434C153, DLGAP2, DNAH3, DNAJC4, DPPA4, DRD2, DRG2, DSCR4, DYNC1LI2, E2F2, E2F8, EDA, EDC4, EDDM3A, EEF1E1, ENTPD3,
ERAL1, ERC1, ERCC4, ERCC6L, EXOSC2, EXT1, EYA3, FCGR1A, FEM1B, FEZ2, FLAD1, FNDC11, GABRA4, GABRB1, GABRG3, GARNL3, GCKR, GCM1, GFM1, GJA9, GLYR1, GNB3, GNRH1, GPR173, GPR75,
GRID2, GRIK3, GRIP1, GRM3, GSTT1, H2AC18, H3C12, H4C1, H4C4, HCG4B, HECW1, HIF1A, HNMT, HNRNPA3P1, HOXB8, HRH4, HS3ST3B1, HTR4, ICOSLG, IER3IP1, IFNB1, IFT22, IGHG1, IL17RA, IL4R,
INE1, INPP5F, INPPL1, IPO7, IRX4, ITPK1, KCNA1, KCNC1, KCNV2, KIR2DS3, KMT2A, KRT6A, KRT84, LAMA3, LCOR, LILRB5, LINC00588, LINC00652, LINC01558, LIPA, LMO7, LOC100093698, LOC100127886, LOC100130354, LOC100131825,
LOC100507164, LOC51145, LOC729164, LPL, LPP, LRRC40, LRRC41, LRRC42, LY6G6E, LYSET, MAGOH2P, MAGT1, MAML3, MAP3K20, MAPK8IP1, MBD1, MCF2, MGC13053, MICOS10P1, MINDY2, MIR600HG, MLNR, MMP16, MOS, MTCL2,
MTMR10, MYO3A, MYO7B, NCAPH2, NGDN, NOX3, NPHP1, NQO2, NR1I3, NR5A2, NR6A1, NRG1, NUDT7, NUP37, NXPH4, OAZ1, OBSL1, OR1A2, OR2B6, OR2C1, OR2W1, OR7A10, OS9, PACS1, PADI4,
PAGR1, PARVA, PAX4, PCDH11X, PDPR, PGGT1B, PHKB, PIGL, PITPNA, PKNOX1, PLA2R1, PLPP3, POLG2, POLR1G, POLR2B, POU3F4, PPBPP2, PPP2R3B, PRDM5, PRKN, PRMT5, PRO2964, PRODH, PSG11, PSMD9,
PTH2R, PTPRB, PTTG2, PURA, PUS1, PYCR1, PYGO1, QTMAN, R3HDM4, RAB28, RAB6B, RAD23A, RAD50, RARB, RNF126, ROCK1, ROPN1B, RORB, RORC, RPL13P5, RPP30, RPS28, SARDH, SBNO1, SCN11A,
SCN3B, SIPA1L1, SLC14A2, SLC24A2, SLC26A6, SLC27A6, SLC28A2, SLPI, SMG6, SNX11, SOX30, SPAG11A, SPRY1, SPTBN5, SSH3, SSX5, STXBP5L, TAAR2, TAF1B, TAS2R14, TAS2R3, TAS2R8, TBX5, TEX13B, TEX41,
TFDP3, TFF2, THAP9, THPO, TMEM186, TNFSF18, TNNI3K, TRMT5, TRPC3, TRPC4, TRPM6, UBXN2B, UEVLD, ULK4, USP53, VENTX, VGLL3, VPS54, ZEB1, ZNF221, ZNF274, ZNF287, ZNF549, ZNF614, ZNF701

Down-regulated or lower (300):
SPTBN2, RASL10A, NAA40, SRSF4, RTN2, PEG10, ATP12A, PTBP3, BABAM1, MFAP2, PSRC1, KIR2DL2, BRD7, STK38, DLG1, COPB2, CCNJ, DIAPH3, CCNT2, CLASP2, XAB2, PQBP1, MKI67, TMEM158, MEF2D,
TBC1D10B, EFHD2, CLEC2B, ATG2B, BIN3-IT1, GALNT1, ARF1, YBX3, SLC7A5, SEMA5A, ZNF484, MCM7, PHF3, UCHL3, PPP2R5A, EBLN2, TFDP1, IGH, SH3BGRL3, MED15, SPEF1, XIST, ADH6, ATOSB, SLC25A6,
TIAL1, A4GALT, ALKBH4, PDIA2, MIF, RPS14, INSIG2, EMD, GPKOW, PSME3, SLC38A1, LAX1, OLFML3, PSMF1, DSPP, SCGB2A1, BFSP1, CDC16, QDPR, RNPEPL1, MOGS, IRF3, PRL, FKBP4, RFX7,
DYRK1B, RECQL, IL27RA, ZNF257, DDB1, INHBA, FMNL1, ITGA10, GLE1, MAX, RPL23AP53, SEMA3D, ZDHHC24, SGK1, RMND5A, FABP2, TUFM, IZUMO4, RNF128, NMRK2, TMSB10, ZNF362, MAST2, AMIGO2, DNM1,
RAD51AP1, MTF1, AURKB, TNFRSF1A, YEATS2, CSN3, HCP5, RGCC, ZPBP, PSMC3, STC1, NPAP1, NDUFAF3, NSUN7, COA4, SCFD1, SPATA31C2, PSMB8, PF4V1, CNNM3, PMM2, NDUFA9, NGRN, RPP38, SRBD1,
TMEM134, GSK3A, TUBA1C, TMEM144, ARIH2, STX18, LOC100129361, DTX2, EXT2, PLD1, APOBEC2, DENND1B, TNFRSF21, NKX6-1, NCKIPSD, ZKSCAN8, OTUD7B, PTPRS, HBS1L, PVT1, CTF1, RPRD2, SCNN1D, HOXA5, ENTPD2,
USP29, BRMS1, SEMA6D, SNAPC5, ITIH4, MRPL13, LPAR6, LPCAT3, SH3BP1, PSMD7, LPCAT4, PAAF1, REPS1, CALU, CYB561D2, PSG3, TMEM94, SAP30, RHO, DPAGT1, ZNF222, ZNF41, TARBP2, PXDN, ORAI3,
BTN3A1, ERG28, PLA2G4A, MLF2, CNIH3, KCTD3, CALML4, ADGB, TSKS, MBNL1, SCAPER, KHDRBS1, MKRN3, CLTB, USP32, PLEKHM1, TIMP1, RFC1, SLC38A2, ZMYND11, FKRP, RPL23, CTNND1, DIPK1A, CHEK2,
HAUS4, MTMR4, TBCD, OPN1SW, IPO9, ADM, TAPBPL, NPTX2, RWDD2B, SFT2D2, INTS5, MRPL40, RAB3A, RFTN1, SLCO1B3, PHF2, BIRC5, RHBDD3, TMF1, SUGP2, LOC100294145, TEX11, PDE3B, DGUOK, VENTXP1,
PANK4, HGC6.3, EXOSC5, JAKMIP2, POLRMT, DDX47, TRBC2, RPN1, CHAD, ASPH, MKRN7P, RPL37, SCGB1D2, LMO3, CYP11B2, DENND2D, ACTG2, INTS13, LOC100170939, PTPN3, SLC44A1, DCP1A, GRAP2, FLT3LG, LINC00474,
ZC3H14, G3BP2, PDE4A, TTPAL, PSMB5, RAPGEFL1, LAP3, ATXN2L, EMC3, SSNA1, PRPSAP1, ANKRD2, SARS2, NOSIP, ERCC3, REST, ABCB9, ALOX12B, ROBO1, PAPOLG, EML4, PCGF2, RBP3, MTNR1B, TARBP1,
MIA2, PDE3A, ATF7IP, CMAS, BMS1, SMURF1, VIM, KIR2DS1, LRP10, TMEM156, SMARCD2, PGAP6, TBL1X, STX11, EHMT1, SGCE, SLC2A6, STAU1, TRMO, ZIC4, TM6SF1, SDHAF1, TUBB, PSMC5, IPO13

Gene set: CDKL4 knockdown 96h A375
